Organism: Homo sapiens
Source: Enrichr library MCF7 Perturbations from GEO
Set type: genes differentially expressed in MCF7 cells after a perturbation
Resource: http://www.ncbi.nlm.nih.gov/geo/

Up-regulated or higher (466):
PDCD10, MARCKSL1, RBX1, NAA20, MT-CO3, CHMP2B, GNG10, NOP10, MRPL11, TM9SF2, NAP1L1, DPH3, RHPN2, LMNB1, TOMM5, RPP40, BEX3, ATP5F1E, ARL6IP1, MORF4, SCOC, NHP2, TCEAL4, CCND1, YWHAG,
SLC38A6, NUCLEOLIN, PTRH2, PCMT1, SUCO, POMP, TMX1, EIF3D, CD24, PHLDA2, TPD52L2, CMC1, CUTA, NEDD8, SARNP, APEX1, GCH1, UBL3, PRELID1, VKORC1, BOLA3, ITM2B, AP2M1, TMEM208, SLC3A2,
ADIPOR1, GTF3C6, LSM5, ATP5PF, COX8A, SEMA3C, C1QBP, CHCHD3, SRP19, HNRNPC, CHCHD1, ABRACL, SSR2, FTL, MT1HL1, POLE3, QARS, MAL2, NIPSNAP3A, KIAA1191, MSMO1, TAF7, LAMTOR5, PSMD12, GTPBP4,
H2BC12, GABARAP, DCPH1, ERP29, DPM1, ACTN1, AHCY, GPI, RNF114, SNX6, CD164, MRPL53, AMD1, LOC728825, S100A10, CCNG1, MDH2, ANXA3, PSMC4, TMEM14A, EIF1AX, NPTN, AQP3, UBP1, AUP1,
EEF1B2, TCEAL1, ZFAND1, AKR1C2, PSMA2, NUP35, ACTR3, MRPL36, SULF2, RPL26, ENOPH1, CLDN7, PLK2, MAD2L1, ISCA1, POLR2I, BZW1, CDIPT, RNF11, ATP1B1, FTH1, TMEM135, PSMA1, SLC7A5, NDUFA3,
SELENOF, RPL36AL, LOC100506847, PLEKHF2, ORC6, RAP2C, EIF3I, XPOT, VDAC3, ABCE1, DBF4, SLC35B2, POLR1D, SPCS1, MYC, OST4, BRK1, TOP2B, ATP5F1B, EDF1, SCP2, NDUFA8, APRT, CREG1, PTP4A1,
KRT10, CHMP5, PDLIM1, HSPA1A, MGST1, SRP14, EID1, ZNF146, TMEM167A, CNBP, CNIH1, ATP5MC1, SMIM26, FIS1, MRPL50, TMED7, BCAS3, CIAO2A, CIB1, TXN, MIF, SSR4, NUDT19, RHOC, HIGD2A,
CTSL, CAPZA1, SPTSSA, UQCR11, SNRPD3, SYNGR2, GSKIP, GPX4, RNF149, UBE2V2, MZT2A, UBA2, MTPN, ARF4, RPL7L1, COPS3, POLR2K, NAA50, SEC23A, MRPS28, NOP58, NHERF1, HSD17B10, COX7A2L, FBL,
MIR21, KRT80, TMEM258, KTN1, ISOC1, RND3, CHCHD2, RRAGA, MEST, RAD21, ARRDC3, SH3BGRL, CLIC1, SKP1, CBX3, PNRC1, NDUFB5, PHB2, SUPT4H1, EIF3M, SNRPE, DDIT4, TPD52, NDUFA1, SMS,
S100A11, LAPTM4B, DDX5, PSMG1, PSMD8, RPL4, MKKS, NARS1, BOD1, LINC00052, GET1, FTH1P5, KPNA2, RAB6C, PPA1, PRDX6, RPS9, RPS14P3, SARAF, PSMB5, COXFA4, NAXE, SMIM15, STRAP, TUBA1A,
RPA3, UNG, HINT1, SNRPF, EEF1A2, LXN, CETN2, TPI1, ODC1, TMEM147, CDKN1B, GAS5, MICU2, POTEKP, OSTC, PNMA1, ATP6AP1, RASGRP1, RSL24D1, TMEM14B, PPT1, HNRNPH3, NICOL1, CYP1B1, BOLA2,
MRPL3, LAPTM4A, DDX21, BASP1, SF3B5, RPL22L1, NET1, ZMPSTE24, PTP4A2, THOC7, AREG, MOAP1, GNAI3, PEDS1-UBE2V1, SKA2, C12orf57, DCAF13, SLC25A32, LTA4H, ARPC1B, BAMBI, PKIB, HARS1, SRM, MITD1,
NDUFA12, COX5B, ATRAID, KDELR2, PARD6B, SEC61B, SNRPB2, TATDN1, ME1, GCSHP5, VDAC2, SYPL1, COX7B, PFDN5, CUEDC2, MYO1B, MRPL33, ZNG1A, SNHG19, SLC25A6, LGALS1, MRPL15, TMEM126A, NDUFB2, ASAH1,
ENO1, SUMO4, RNASEK, COPS5, GOLPH3, COMMD6, ARPC3, TDP2, AIDA, FABP5, NTAQ1, NSA2, COX5A, CAPZA2, USP32P2, JTB, RPN1, TSPYL4, SAC3D1, EPCAM, LAMTOR1, CCT3, MFSD1, KLF10, DHX40,
PGAM1, UQCRQ, ZNF593, PTMAP5, ZNHIT1, RBBP7, SELENOS, EIF3G, NQO1, ELOC, CMPK1, PRDX4, SPTSSB, MMADHC, TKT, CSNK2B, PFN2, PSMC6, OTUD6B, LYPLA1, TPRKB, CYC1, TAGLN2, RPL36, SEC61G,
TMEM123, MSMB, POLR2J, CSRP1, ATP6V0D1, PRDX5, NACA4P, ARPP19, NAA38, PSMA6, PMEPA1, DYNLL1, BAG3, SOD1, NRAS, ATP5ME, BCAP31, YME1L1, UBR7, ERH, UQCRH, NIT2, ETFA, FLNA, WSB2,
IER3, PPP1CB, VAMP7, PSMC1, SERINC5, SDCBP, MTCH1, NDUFA5, AMZ2, CDC26, EEIG2, TOMM7, NAF1, RCN2, UQCR10, RAB10, MRPS21, YWHAQ, SEC11A, NDUFC1, CEACAM6, PHB1, PDCL3P4, TMEM126B, DAZAP1,
ASNSD1, DSTN, SEC23B, SNHG8, S100P, ANXA7, PFN1, HNRNPF, PFDN4, PRDX1, TMEM14C, SPAG7, HMGN3, PSMB3, ANXA2, DLD, PUF60, RPS8, COPS9, PABPC4, GHITM, NOL11, ZFAS1, ZNG1F, CCNC,
ZNF217, ALG8, EIF2A, ACTL6A, TRIM16, PARK7, ASS1, TMED2, CEBPB, C12orf75, C15orf61, B2M, RARS1, PDZD11, RPS27L, SSB

Down-regulated or lower (134):
- MRFAP1 (Morf4 family associated protein 1)
- AGR2 (anterior gradient 2, protein disulphide isomerase family member)
- RPS2 (ribosomal protein S2)
- PPIA (peptidylprolyl isomerase A)
- RPL9 (ribosomal protein L9)
- RPS12 (ribosomal protein S12)
- RPLP1 (ribosomal protein lateral stalk subunit P1)
- HSPB1 (heat shock protein family B (small) member 1)
- SLC25A5 (solute carrier family 25 member 5)
- CLTC (clathrin heavy chain)
- AGR3 (anterior gradient 3, protein disulphide isomerase family member)
- DCAF6 (DDB1 and CUL4 associated factor 6)
- MT-CO2 (mitochondrially encoded cytochrome c oxidase II)
- H3P6 (H3 histone pseudogene 6)
- RPS21 (ribosomal protein S21)
- HUWE1 (HECT, UBA and WWE domain containing E3 ubiquitin protein ligase 1)
- EEF1G (eukaryotic translation elongation factor 1 gamma)
- KRT19 (keratin 19)
- CALM2 (calmodulin 2)
- HSBP1 (heat shock factor binding protein 1)
- ACTG1 (actin gamma 1)
- RPLP0 (ribosomal protein lateral stalk subunit P0)
- TPT1 (tumor protein, translationally-controlled 1)
- MT-ATP6 (mitochondrially encoded ATP synthase 6)
- HSP90AA1 (heat shock protein 90 alpha family class A member 1)
- RPS7 (ribosomal protein S7)
- HNRNPA3 (heterogeneous nuclear ribonucleoprotein A3)
- RPSA (ribosomal protein SA)
- SRP9 (signal recognition particle 9)
- PCNA (proliferating cell nuclear antigen)
- TFF1 (trefoil factor 1)
- CAP1 (cyclase associated actin cytoskeleton regulatory protein 1)
- RPL23A (ribosomal protein L23a)
- TUBA1B (tubulin alpha 1b)
- EEF1A1P9 (eukaryotic translation elongation factor 1 alpha 1 pseudogene 9)
- RPS19 (ribosomal protein S19)
- GSN (gelsolin)
- GNAS (GNAS complex locus)
- PRKAR1A (protein kinase cAMP-dependent type I regulatory subunit alpha)
- COX6C (cytochrome c oxidase subunit 6C)
- PRC1 (protein regulator of cytokinesis 1)
- TUBA1C (tubulin alpha 1c)
- ANP32B (acidic nuclear phosphoprotein 32 family member B)
- BOLA2B (bolA family member 2B)
- MT-ND4 (mitochondrially encoded NADH dehydrogenase 4)
- RPS4X (ribosomal protein S4 X-linked)
- HNRNPA1P10 (heterogeneous nuclear ribonucleoprotein A1 pseudogene 10)
- HMGN2 (high mobility group nucleosomal binding domain 2)
- EEF1A1 (eukaryotic translation elongation factor 1 alpha 1)
- CDK1 (cyclin dependent kinase 1)
- RPL24 (ribosomal protein L24)
- TMED8 (transmembrane p24 trafficking protein family member 8)
- KRT18 (keratin 18)
- PSMD6 (proteasome 26S subunit, non-ATPase 6)
- HMGN1 (high mobility group nucleosome binding domain 1)
- MT-CO1 (mitochondrially encoded cytochrome c oxidase I)
- PTMA (prothymosin alpha)
- CDH1 (cadherin 1)
- NBPF9 (NBPF member 9)
- RPS11 (ribosomal protein S11)
- TUBB4B (tubulin beta 4B class IVb)
- RPS16 (ribosomal protein S16)
- CDK2AP1 (cyclin dependent kinase 2 associated protein 1)
- TMSB4X (thymosin beta 4 X-linked)
- GAPDH (glyceraldehyde-3-phosphate dehydrogenase)
- RPS15A (ribosomal protein S15a)
- RPS20 (ribosomal protein S20)
- TOMM6 (translocase of outer mitochondrial membrane 6)
- UBB (ubiquitin B)
- RPS24 (ribosomal protein S24)
- RPL27 (ribosomal protein L27)
- KRT8 (keratin 8)
- RPL37A (ribosomal protein L37a)
- H4C3 (H4 clustered histone 3)
- GLA (galactosidase alpha)
- BRI3BP (BRI3 binding protein)
- SET (SET nuclear proto-oncogene)
- RPS23 (ribosomal protein S23)
- PCLAF (PCNA clamp associated factor)
- RPS18 (ribosomal protein S18)
- RPL7A (ribosomal protein L7a)
- NPM1 (nucleophosmin 1)
- TSPAN13 (tetraspanin 13)
- RPL35 (ribosomal protein L35)
- TRMT5 (tRNA methyltransferase 5)
- PABPC3 (poly(A) binding protein cytoplasmic 3)
- CDC20 (cell division cycle 20)
- MT-ND3 (mitochondrially encoded NADH dehydrogenase 3)
- PABPC1 (poly(A) binding protein cytoplasmic 1)
- RPL36A (ribosomal protein L36a)
- EIF4A1 (eukaryotic translation initiation factor 4A1)
- RPS3A (ribosomal protein S3A)
- HMGB1 (high mobility group box 1)
- GATA3 (GATA binding protein 3)
- RPL13A (ribosomal protein L13a)
- RPS6 (ribosomal protein S6)
- RPL27A (ribosomal protein L27a)
- RPS29 (ribosomal protein S29)
- HEBP1 (heme binding protein 1)
- RACK1 (receptor for activated C kinase 1)
- SLC38A1 (solute carrier family 38 member 1)
- LRRC47 (leucine rich repeat containing 47)
- RPL12 (ribosomal protein L12)
- H2AZ1 (H2A.Z variant histone 1)
- FAU (FAU ubiquitin like and ribosomal protein S30 fusion)
- RPL34 (ribosomal protein L34)
- UBC (ubiquitin C)
- RPL39 (ribosomal protein L39)
- RPL5 (ribosomal protein L5)
- HSPD1 (heat shock protein family D (Hsp60) member 1)
- RHOBTB3 (Rho related BTB domain containing 3)
- MORF4L1 (mortality factor 4 like 1)
- SLC39A6 (solute carrier family 39 member 6)
- GGCT (gamma-glutamylcyclotransferase)
- SLC25A3 (solute carrier family 25 member 3)
- RPL30 (ribosomal protein L30)
- MT-ND2 (mitochondrially encoded NADH dehydrogenase 2)
- RPL41 (ribosomal protein L41)
- MYO5C (myosin VC)
- RPL6 (ribosomal protein L6)
- RPL13AP6 (ribosomal protein L13a pseudogene 6)
- RPL32 (ribosomal protein L32)
- RAB31 (RAB31, member RAS oncogene family)
- LGALS3 (galectin 3)
- H3-3B (H3.3 histone B)
- RPS15 (ribosomal protein S15)
- ACTB (actin beta)
- RRM2 (ribonucleotide reductase regulatory subunit M2)
- NACA (nascent polypeptide associated complex subunit alpha)
- RPS17 (ribosomal protein S17)
- CA2 (carbonic anhydrase 2)
- RPS14 (ribosomal protein S14)
- RPS27 (ribosomal protein S27)
- TPD52L1 (TPD52 like 1)

Set: transfection with siRNA targeting metastasis suppressor GSN GSE53668 mcf7:250
Study: GSE53668
